CPC006 HEC108 6H-mw-ras12-10.0
Homo sapiens, Enrichr library LINCS L1000 Chem Pert

Set type: genes differentially expressed after treatment with a drug or compound
Resource: https://clue.io/

Up-regulated or higher (59):
CRB1, NRL, ZNF586, PHGDH, GSTZ1, NPHS1, BTF3P11, IGFBP1, H2AC11, HEY1, PRB1, CCL25, FOXC2, CTBP2, HMG20B, CCDC92, UBQLN2, ADCY2, ATP2A3, MAP3K7, ARPC2, HCG4B, VIPAS39, HSD17B11, WNT6,
ANKRD36BP2, HSP90B1, IKZF1, HEMK1, DICER1, SLC5A6, AAK1, KLK3, ACKR4, DEXI, C6orf62, ESR1, CDHR1, STAT1, STX1A, SYNGR3, MNAT1, DCUN1D4, PTK2B, H3C11, ATAD2, LLPH, ATP6V1C1, HADHA, NREP,
GAL, GAPDH, NPHS2, EHMT1, KIAA0753, ASCC1, BSPRY, CDH3, CYP2W1

Down-regulated or lower (66):
ACAA2, ACO2, ADAM17, ADAM28, AICDA, AKAP13, AMN, ANK2, API5, ARAP2, AREG, ARHGDIA, ARID5B, ATP6V0E1, C11orf71, CALU, CCDC59, CEP164, CHD3, CHRD, DLX5, DPYSL4, DSP, DUSP4, DUSP7,
EN2, EPS8L2, F7, FEZ2, GPR88, IGFALS, IL21R, IPO9, ISL1, KEAP1, KLHL20, KRIT1, KRT5, LOC440792, LRPAP1, MMP2, MPP3, NOX4, NR4A3, NUP188, PDE4DIP, PICALM, PRCP, PTGES, QTGAL,
RADX, SMYD3, SOX4, TBC1D9, TERF1, WASHC3, WWC2, ZNF783, ZNF79, ZNHIT2, ZNHIT3, ZNHIT6, ZSCAN12, ZSCAN16, ZYX, ZZEF1
